Gallic acid_SK-MEL-2
Homo sapiens, Harmonizome dataset Tahoe Therapeutics Tahoe 100M Perturbation Atlas

Gallic acid perturbation in SK-MEL-2 cell line (Tahoe Therapeutics)

Set type: drug perturbation
Association: gene-drug perturbation associations by differential expression of gene following drug perturbation
Measurement: gene expression by RNA-seq

Increased expression (100):
NRG3, FMN1, FN1, DST, FNDC3B, PRELID2, NLGN1, IMMP2L, IGF1R, FMNL2, PPFIBP1, FHIT, AHNAK, SIPA1L1, SPTBN1, RAD51B, FRMD4A, GBE1, AGAP1, FLNA, ENO1, RUNX1, IGF2BP2, RNF213, ASPH,
TMTC2, GALNT2, WWTR1, PLEC, CHST11, LRMDA, ZBTB20, MYH9, LINGO2, MACROD2, MDGA2, HDAC9, DYNC1H1, PTK2, LPP, CTNNA1, OSBPL10, ATXN1, ZBTB38, AKAP12, PFKFB4, DCBLD2, INPP5F, PARP14, PITPNC1,
FRMD5, RERE, EXOC4, AFDN, OGA, SFTPA2, ST3GAL6, PTPRG, MAML3, MACF1, PGK1, AKAP13, SVIL, FLNB, HIVEP2, UBR4, HNRNPA2B1, CFAP20DC, PDE4D, HDAC4, RNF144A, SUMF1, FBXL17, HNRNPU, SLC39A11,
NFE2L1, TRIO, EHBP1, NAV1, MCL1, CDK6, NAV2, XRCC6, NOTCH2, KDM4C, ETV6, SOX6, IGFBP3, MSN, TEAD1, BACE2, MYCBP2, MAP4, YWHAZ, PPFIA1, MELTF, ARID1B, SERPINA3, CRYBG3, TRIP12

Decreased expression (100):
VIM, GAPDH, FTL, MT2A, HSP90B1, RPS6, HSPA5, CXCL8, PABPC1, HSP90AA1, RPL35A, GOLGA4, SERPINE2, TMSB10, MAP1LC3B, VDAC1, EIF1, RPLP1, SPARC, TPT1, RPS13, HMGA1, RPL34, RPL23, RPL11,
RPS8, LSAMP, GARS1, NDRG1, RPS23, ANKRD1, RPL9, RPL12, RPL32, RPS24, RTN4, CCND1, RPL31, RPS12, RPS21, ARL6IP1, RACK1, PDIA3, RPLP2, SREBF2, RPS3, RPL19, PTMA, RPS16, RPL5,
RPS5, RPL38, TTC3, S100A9, TAX1BP1, NAP1L1, RPL37A, RBM25, RPL36, RPLP0, SLC25A5, TSC22D2, RPL26, CHCHD2, RPS14, RBPJ, ERO1A, NAMPT, RPS27, RPL37, RAB7A, TFPI2, RPL36A, RPS10, RPS29,
IER3, HSPD1, RPS19, RPS15, WDR45B, RPS27A, KPNB1, TOMM20, ACBD3, NUCKS1, LMAN1, RPL28, RPL30, RPL8, ATP1B3, LDHB, SNU13, CCNI, RPL17-C18orf32, PSMA7, H3-3B, TMEM263, EIF5B, NOP58, PFN1
